Organism: Homo sapiens
Source: Harmonizome dataset Tahoe Therapeutics Tahoe 100M Perturbation Atlas
Set type: drug perturbation
Association: gene-drug perturbation associations by differential expression of gene following drug perturbation
Measurement: gene expression by RNA-seq

Increased expression (100):
GAPDH, CXCL8, MT2A, TXNRD1, HSP90AA1, ARIH1, SLTM, RPS3, B2M, NSUN6, AREG, FTH1, CYP24A1, NFKB1, HSP90AB1, RPS12, FTL, NFKBIA, SEC61G, SEMA3C, NR3C1, EIF2AK2, STC1, PRRC2C, SIK3,
ELL2, IFI6, MCTP1, ATP2B1, LRP1B, ITGA2, YBX3, SLC38A1, ANKRD12, APLP2, FOS, VMP1, DSCAM, HOMER1, EXT1, ENO1, RPS6, SON, RPLP1, MKNK2, HSPD1, EIF1, CPE, REL, RPS8,
IRS2, NR4A3, SP100, BRD2, CST3, RPS2, TOP1, RACK1, ARRDC3, LOC102724023, BNIP3L, FOSB, STAT1, RPLP0, GPBP1, FOSL1, RPL37A, PCBP2, SYAP1, JMJD1C, DTNA, GOLGB1, TNFAIP8, LANCL2, MACC1,
ZNF292, TMBIM6, CALM1, AGO2, RBM25, GPHN, FAM13A, BPTF, RPL30, GPATCH2L, NQO1, RPS17, RUNX1, TPI1, MT1X, RALGAPA2, AKAP9, IFI44L, VOPP1, BDP1, MYO1B, BIRC3, MLF1, CIB1, RAB7A

Decreased expression (100):
- ERO1A (endoplasmic reticulum oxidoreductase 1 alpha)
- ASPH (aspartate beta-hydroxylase)
- PTPRM (protein tyrosine phosphatase receptor type M)
- EGFR (epidermal growth factor receptor)
- THSD4 (thrombospondin type 1 domain containing 4)
- AHNAK (AHNAK nucleoprotein)
- LAMC2 (laminin subunit gamma 2)
- ACTG1 (actin gamma 1)
- HSPA5 (heat shock protein family A (Hsp70) member 5)
- CEACAM6 (CEA cell adhesion molecule 6)
- CAV1 (caveolin 1)
- TMSB10 (thymosin beta 10)
- H1-0 (H1.0 linker histone)
- HERC4 (HECT and RLD domain containing E3 ubiquitin protein ligase 4)
- KRT18 (keratin 18)
- NDRG1 (N-myc downstream regulated 1)
- ERRFI1 (ERBB receptor feedback inhibitor 1)
- SHANK2 (SH3 and multiple ankyrin repeat domains 2)
- LMO7 (LIM domain 7)
- SCEL (sciellin)
- KRT7 (keratin 7)
- ANXA2 (annexin A2)
- FLNB (filamin B)
- MACF1 (microtubule actin crosslinking factor 1)
- KRT8 (keratin 8)
- HDLBP (high density lipoprotein binding protein)
- AGAP1 (ArfGAP with GTPase domain, ankyrin repeat and PH domain 1)
- PTMA (prothymosin alpha)
- PGK1 (phosphoglycerate kinase 1)
- FNDC3B (fibronectin type III domain containing 3B)
- HSP90B1 (heat shock protein 90 beta family member 1)
- KCNMA1 (potassium calcium-activated channel subfamily M alpha 1)
- CEACAM5 (CEA cell adhesion molecule 5)
- PATJ (PATJ crumbs cell polarity complex component)
- PLEC (plectin)
- SEMA4B (semaphorin 4B)
- LPP (LIM domain containing preferred translocation partner in lipoma)
- ATP1B1 (ATPase Na+/K+ transporting subunit beta 1)
- GRB10 (growth factor receptor bound protein 10)
- CANX (calnexin)
- ANKRD10 (ankyrin repeat domain 10)
- NPAS2 (neuronal PAS domain protein 2)
- VCL (vinculin)
- PRKCA (protein kinase C alpha)
- PTPRJ (protein tyrosine phosphatase receptor type J)
- SPIRE1 (spire type actin nucleation factor 1)
- PDE4D (phosphodiesterase 4D)
- CUX1 (cut like homeobox 1)
- IGFBP5 (insulin like growth factor binding protein 5)
- ITGB1 (integrin subunit beta 1)
- AHNAK2 (AHNAK nucleoprotein 2)
- HOOK2 (hook microtubule tethering protein 2)
- TPT1 (tumor protein, translationally-controlled 1)
- KANSL1 (KAT8 regulatory NSL complex subunit 1)
- TBC1D8 (TBC1 domain family member 8)
- RAB1A (RAB1A, member RAS oncogene family)
- ARHGAP32 (Rho GTPase activating protein 32)
- BRWD3 (bromodomain and WD repeat domain containing 3)
- IGF1R (insulin like growth factor 1 receptor)
- DSPP (dentin sialophosphoprotein)
- USP34 (ubiquitin specific peptidase 34)
- RICTOR (RPTOR independent companion of MTOR complex 2)
- DSG2 (desmoglein 2)
- TAS2R14 (taste 2 receptor member 14)
- PPP6R3 (protein phosphatase 6 regulatory subunit 3)
- GOLGA3 (golgin A3)
- RPS24 (ribosomal protein S24)
- KDM3A (lysine demethylase 3A)
- WSB1 (WD repeat and SOCS box containing 1)
- PDLIM5 (PDZ and LIM domain 5)
- NABP1 (nucleic acid binding protein 1)
- CCND1 (cyclin D1)
- MAML3 (mastermind like transcriptional coactivator 3)
- GNB1 (G protein subunit beta 1)
- DDX17 (DEAD-box helicase 17)
- CELSR1 (cadherin EGF LAG seven-pass G-type receptor 1)
- AGR2 (anterior gradient 2, protein disulphide isomerase family member)
- PTPN12 (protein tyrosine phosphatase non-receptor type 12)
- APP (amyloid beta precursor protein)
- EHBP1 (EH domain binding protein 1)
- ARPC2 (actin related protein 2/3 complex subunit 2)
- MARK3 (microtubule affinity regulating kinase 3)
- SDC4 (syndecan 4)
- SLC7A11 (solute carrier family 7 member 11)
- PPP2R2C (protein phosphatase 2 regulatory subunit Bgamma)
- DIP2B (DIP2 acetate--CoA ligase B (putative))
- AKAP13 (A-kinase anchoring protein 13)
- BIRC6 (baculoviral IAP repeat containing 6)
- RAB27B (RAB27B, member RAS oncogene family)
- PSD3 (pleckstrin and Sec7 domain containing 3)
- FRYL (FRY like transcription coactivator)
- EIF4G3 (eukaryotic translation initiation factor 4 gamma 3)
- LIMCH1 (LIM and calponin homology domains 1)
- TPM4 (tropomyosin 4)
- RAB10 (RAB10, member RAS oncogene family)
- DYNC1H1 (dynein cytoplasmic 1 heavy chain 1)
- PTK2 (protein tyrosine kinase 2)
- RIN2 (Ras and Rab interactor 2)
- PHLDB2 (pleckstrin homology like domain family B member 2)
- CAMTA1 (calmodulin binding transcription activator 1)

Gene list: Tomivosertib_NCI-H1573
Tomivosertib perturbation in NCI-H1573 cell line (Tahoe Therapeutics)
